# CRCGN011_HEPG2_24H:E05

Organism: Homo sapiens
Source: Harmonizome dataset Carcinogenome Chemical Perturbation Carcinogenicity Signatures
Set type: small molecule perturbation
Association: gene-small molecule perturbation associations by differential expression of gene following small molecule perturbation
Measurement: gene expression by L1000 assay

2-amino-3-oxo-3h-phenoxazine-1,9-dicarboxylic acid 1.25 um perturbation at 24 h in HEPG2 (Carcinogenome)

Increased expression (36):
INPP4B, RPL39L, HERC6, MYLK, PNKP, CXCL2, CSK, E2F2, ABCC5, CGRRF1, SSBP2, TIAM1, RRS1, ABHD6, CCNA1, ETS1, FZD7, TXNL4B, CHN1, DDX10, CHEK2, DCUN1D4, GPATCH8, EDN1, HLA-DRA,
VEGFC, FASTKD5, RIPPLY2-CYB5R4, DIPK1A, GALE, HSPA1A, SLC35A3, ENPP2, NHERF1, GPR183, BIRC2

Decreased expression (44):
GNAS, PIK3R4, PECR, TUBB6, TARBP1, CCNB2, CCNB1, HMGCS1, ERBB2, PKIG, CHIC2, RBM34, YTHDF1, WASHC4, GNA11, RNF167, MAP4K4, SNX11, LMTK2, OXA1L, ATP9A, RPRD2, PTPRS, LIMD1, TM9SF2,
OSBP2, KCNC3, PGBD5, RCAN3, ZNF10, PIK3C2A, RSPH6A, ZNF556, DDB2, RAB6B, RMDN3, GID4, ATG9A, SPRYD7, SPOCK2, NPPB, CRB1, MATN4, KHSRP
